CPC006 U937 6H-thioridazine hydrochloride-10.0
Homo sapiens, Enrichr library LINCS L1000 Chem Pert

Set type: genes differentially expressed after treatment with a drug or compound
Resource: https://clue.io/

Up-regulated or higher (85):
ARHGAP19, PIGF, MPZL1, JAG2, MTHFD2, ATG4A, DAG1, PRPF4, ASAP2, IGHM, ULBP1, PHKA1, ABCF2, CA3, IFT122, MLEC, AP3S2, DNMT1, BAIAP2, ABHD6, CCKBR, COIL, CEP104, PTPRC, ACTL7A,
FOXC2, KIF22, NUDT21, KAZN, PRR14, LOC100507009, BTF3P11, MAP7D1, TAF1A, TBC1D1, NTRK2, BNIP3, SHTN1, CCT8L2, CPD, NRXN3, ACSF2, CLINT1, KATNA1, USP15, CYP2E1, IFT74, FZD9, AHNAK, KCNMA1,
PYCR3, BAHCC1, SLC27A3, DECR2, PVR, LDAH, TCP11L1, HDGFL3, EXOSC4, NUDT9, ADRA1A, ELAVL1, GCLC, DSG2, TANC2, CEP76, CDK10, ALG8, PPP2R5B, ZNF10, COL2A1, AURKA, PAGR1, RELB, AAGAB,
ETS1, IFNA21, CYP2W1, ITPR1, PVALB, DBI, TAF4, BBS4, EXT1, SLC25A13

Down-regulated or lower (70):
PXDC1, HMG20B, BCR, GNPDA1, ATF4, ACTC1, GATA3, ATXN7L1, INPP1, ZNF79, FUBP1, ACRV1, AIMP2, CDK6, FBXO9, RAI14, ZNHIT6, HDC, CELSR1, CCDC85C, ATP5PO, GFRA2, ZNF783, ACO1, ABHD6,
FBXL15, CYP1A1, DPF2, CALM1, CHD8, ZNF586, BCLAF1, CHI3L1, LPGAT1, DOCK6, CACNB1, CNOT8, HADHB, LINC00652, COCH, KCNK7, URI1, ETS2, ADAMTSL3, ASMT, CISD1, ARHGAP6, RMC1, BNIP3L, OPLAH,
KHDC4, EXOC1, EEF1G, NR3C1, HEMK1, PPARG, RNMT, HIPK1, CDK19, CXCR3, ERN1, PIN1, CYP2A6, CDK1, DLGAP1, ARID3B, CFLAR, HSPA13, GMNN, ZNHIT2
